Organism: Homo sapiens
Source: Enrichr library HDSigDB Human 2021
Set type: gene signatures collected for Huntington's disease research
Resource: https://www.hdinhd.org/

Genes (710):
AAK1, ABHD6, ABI1, ABI2, ABLIM2, ABR, ABRACL, ACAP2, ACAP3, ACSL3, ACSL6, ACTR2, ACVR1, ACVR1C, ADAM11, ADAM8, ADAMTS8, ADCY1, ADCY2, ADCY9, ADGRB1, ADGRB2, ADGRF4, ADGRL1, ADGRL4,
ADORA1, AGAP2, AGFG2, AHCYL1, AKAP8L, ALDH1A1, ALOX12B, AMH, AMIGO3, ANKRD13B, ANKRD33B, ANKS1B, ANO3, ANXA11, AOC2, AP1G2, AP1S1, AP2A2, AP2B1, ARC, AREL1, ARF3, ARHGAP12, ARHGAP39, ARHGEF17,
ARHGEF2, ARHGEF25, ARHGEF26, ARL15, ARPC2, ARPC3, ARPC4, ARPC5, ARPP21, ARR3, ARRB2, ARRDC4, ASAP2, ASB8, ASPNAT, ASRGL1, ATF6, ATP1A2, ATP1A3, ATP1B1, ATP1B2, ATP2A2, ATP2B1, ATP2B2, ATP6V1G2,
ATP8B2, ATRAID, AXL, B3GALNT2, B4GALNT4, B4GAT1, BAALC, BAIAP2, BAMBI, BCAN, BCL11A, BDNF, BHLHE40, BMP1, BOK, BRD9, BRINP1, BRPF1, BSN, BTBD9, BTG1, BUB1B-PAK6, C1QL2, C2CD2L, C2CD4A,
C2CD4B, CA11, CA4, CABLES2, CABP7, CACNA1A, CACNA2D3, CACNB1, CACNB2, CACNG8, CADM2, CALM1, CALM2, CALM3, CAMK1D, CAMK2A, CAMK2B, CAMK2N1, CAMKK1, CAMKK2, CAMKV, CAMTA1, CAMTA2, CAP2, CAPZA2,
CCDC134, CCDC28B, CCDC3, CD109, CDC25B, CDC40, CDC42SE2, CDH24, CDK14, CDK9, CEBPA, CEBPB, CELF2, CELF5, CFAP100, CFB, CHGB, CHN1, CHRD, CHRM1, CHRM3, CHRNB1, CHST1, CLDN12, CLDN22,
CLDN24, CLEC11A, CLMP, CLSTN2, CLU, CNIH2, CNKSR2, CNNM1, CNOT12, CNTNAP1, CNTNAP2, COL20A1, COL4A1, COPS7B, COQ10B, CPE, CPLX2, CPNE4, CPNE6, CPNE7, CPNE9, CRACDL, CRIM1, CSNK1A1, CTTN,
CTTNBP2, CTXN1, CTXND1, CX3CL1, CYFIP2, CYP26B1, CYP51A1, DAB1, DAGLA, DBH, DBP, DCLK1, DDN, DDX46, DGAT2L6, DGKZ, DHCR24, DHX33, DIRAS2, DKK3, DLG4, DLGAP1, DMPK, DMTN, DNAJB5,
DNAJC21, DNM1, DOC2B, DOCK4, DPF3, DPP6, DPY19L3, DRD5, DUSP1, DUSP18, DUSP5, EFR3A, EFTUD2, EGR2, ELL, ENC1, ENO2, EPHA10, EPHA4, EPHA5, EPHA6, EPHA7, EPHX1, EPOP, EPOR,
ERC2, ERF, ETV3, EVC2, EXTL1, FAAH, FADS1, FAM131A, FAM13A, FAM13C, FAM163B, FBXL16, FBXO33, FBXW7, FDFT1, FMNL1, FOSB, FRAT1, FRAT2, FRMD6, GABRA4, GABRA5, GABRB3, GABRD, GADD45B,
GALNT17, GALNTL6, GALR2, GFOD1, GIT1, GJA1, GLUL, GNAQ, GPC1, GPCPD1, GPM6B, GPR137C, GPR19, GPR63, GPRC5B, GREM1, GRIA1, GRIA2, GRIK5, GRIN1, GRIN2C, GRIPAP1, GSG1L, GUCY2GP, HABP4,
HAPLN4, HIPK4, HIVEP2, HMGCR, HOMER3, HPCA, HPN, HS3ST4, HSD11B1, HSPA14, HTR4, HTRA4, HTT, IER2, IER5, IER5L, IGFBP4, IGFBP5, IGLON5, IGSF9B, INCA1, INKA2, INSIG1, IP6K2, IQGAP2,
IQSEC2, IQSEC3, ITGA11, ITPKA, ITPR1, IYD, JPH1, JPH4, JSRP1, JUN, KALRN, KBTBD11, KCNA1, KCNAB1, KCNAB2, KCNC1, KCNC3, KCNH3, KCNH4, KCNIP2, KCNIP4, KCNJ9, KCNK4, KCNN2, KCNQ5,
KCNS2, KCTD1, KCTD15, KCTD17, KCTD4, KIF17, KIF5C, KIFBP, KIT, KL, KLC2, KLF10, KLHL2, KLHL34, KLK8, KNOP1, KRI1, KRT9, L3MBTL1, LARGE1, LATS2, LCT, LDB1, LDLR, LEFTY1,
LEFTY2, LGI4, LIMD2, LINGO1, LINGO3, LMO4, LPL, LRATD1, LRATD2, LRRC10B, LRRC20, LSM11, LSM8, LYNX1, LYNX1-SLURP2, LZTS3, MAPK1, MAPK10, MAPK4, MAS1, MAST3, MATN2, MBD4, MCM3AP, MCM6,
METTL17, MGLL, MICAL2, MICOS10-NBL1, MIEF1, MINK1, MIR124-1HG, MKNK2, MMP17, MMP21, MOB3C, MPPED1, MPV17L, MSMO1, MSRA, MTA2, MTCH2, MTUS2, MUC6, MVD, MXD1, MYLK3, NAA40, NAB2, NAPA,
NBL1, NCALD, NCAN, NCDN, NCKAP1, NCS1, NDRG2, NECAB3, NECTIN3, NELL2, NET1, NETO1, NEUROD2, NEUROD6, NFKBIZ, NFX1, NHLH1, NIFK, NORAD, NOS1AP, NPAS4, NPHP4, NPR1, NPTN, NPTX1,
NPY, NR1D1, NR3C2, NR4A3, NRCAM, NRN1, NSDHL, NSF, NT5DC3, NTNG2, NTSR2, NUMBL, OCIAD2, ODF2, OGN, OLFM1, OPRD1, ORAI2, ORAI3, OTOF, OVGP1, P2RX6, P2RY4, PACSIN1, PAGR1,
PAK6, PCDH1, PCDHAC1, PCDHGC5, PCNX2, PCSK2, PDE2A, PER1, PER3, PERM1, PEX5L, PGBD5, PHF20L1, PHYHIP, PI4KA, PIP4K2C, PIP5K1C, PITPNM2, PIWIL2, PJA2, PLA2G2F, PLBD2, PLCB1, PLCH2, PLD3,
PLEKHA2, PLEKHG5, PLK2, PLK5, PLPP3, PLS3, PLXNA1, PNISR, PNKD, POFUT4, POLG, POU3F1, POU6F1, PPFIA2, PPFIA3, PPM1E, PPP1CB, PPP1R1A, PPP1R1B, PPP1R3C, PPP1R7, PPP1R9B, PPP2R2C, PPP2R5C, PPP3CA,
PPP3R1, PPP4R4, PPP6R1, PRADC1, PRICKLE1, PRICKLE2, PRKCA, PRKCB, PRKCE, PRKCG, PRRT2, PRSS52P, PRX, PSD, PTCD1, PTGS2, PTK2B, PTMS, PTPN3, PXDN, R3HDM1, RAB6B, RABGAP1L, RAD52, RAMP3,
RAPGEF2, RAPGEFL1, RASD1, RASD2, RASGEF1A, RASGRP1, RASL10A, RASL11A, RASL11B, RAVER2, RBFOX1, RBFOX3, RCVRN, RFC5, RFLNB, RGS11, RGS12, RGS7BP, RGS8, RHOBTB2, RIMBP2, RIN1, RIPOR1, RNF166, ROBO3,
RPH3A, RPS6KL1, RTN4R, RYR2, S1PR1, SALL2, SART3, SBNO1, SCN1B, SCN3B, SCN4B, SCUBE1, SDF4, SDS, SEC14L1, SEC14L2, SEMA4A, SEMA7A, SENP2, SEPTIN11, SEPTIN3, SEPTIN5, SERPINB8, SERPINF1, SERPINF2,
SERTAD1, SFSWAP, SFXN5, SH3BGRL3, SH3BP1, SH3BP5, SH3GL2, SHANK1, SHANK3, SHISA6, SHKBP1, SIPA1L1, SLC17A7, SLC1A2, SLC20A1, SLC24A2, SLC25A22, SLC25A23, SLC2A9, SLC30A2, SLC39A2, SLC4A4, SLC6A8, SLC7A14, SLC8A2,
SLC9A4, SMAD3, SMARCD3, SNAP25, SNAPC4, SNPH, SNTB2, SOCS5, SORCS3, SORT1, SPAG5, SPATA2L, SPINK8, SPRED2, SQLE, SRC, SREBF2, SRF, SSC5D, ST6GALNAC5, ST8SIA5, STAC2, STIM2, STK26, STRA6,
STXBP5L, STXBP6, SUSD6, SV2B, SYN3, SYNE1, SYNPO, SYT1, SYT12, SYT7, TAFA1, TAMALIN, TANC1, TBCE, TEAD1, TECTB, THBD, THBS3, THEM6, THPO, THSD4, TLE1, TM6SF2, TMEM121B, TMEM178A,
TMEM198, TMEM200A, TMEM210, TMEM97, TMPRSS6, TMSB4X, TNFRSF25, TNIP2, TNXA, TNXB, TPPP, TRAFD1, TRANK1, TRHDE, TRIM2, TRIM37, TRIM9, TRPC6, TSPAN13, TSPAN5, TTC19, TTL, TTLL11, TTLL3, TTYH1,
TUBA4A, TYRO3, UBTF, UMODL1, UNC13A, UNC13B, UPK1A, VAMP1, VIPR1, VSIG2, VWA1, WASF1, WASHC2A, WASHC2C, WASL, WDR90, WFS1, WIPF3, WNK4, WNT2, WSCD2, YPEL4, YWHAH, ZAP70, ZBTB2,
ZBTB43, ZC3H3, ZEB2, ZFAND2B, ZFPM1, ZGLP1, ZMAT5, ZMYND8, ZNF706, ZSWIM5

Set: Down-regulated Genes In Hippocampus Of HD Q175 Mice PMID26900923
Study: PMID:26900923
